Organism: Homo sapiens
Source: Enrichr library L1000 Kinase and GPCR Perturbations
Set type: genes differentially expressed after knockdown, knockout, mutation or overexpression of the named gene
Resource: https://clue.io/

Up-regulated or higher (300):
ABCD2, ABCF2, ACOT11, ADRA1D, AGBL3, AGTR2, AKAP6, ALKBH4, ALX3, AMPD1, ANKRD2, ANKRD36BP2, ANKS1B, AP4E1, ATF7, ATP1B4, ATXN7L1, AVPR2, BARX2, BCO1, BFSP2, BMP10, BMP3, BMP8B, BTN2A3P,
CABP2, CACNA1G, CACNG1, CADPS, CAPN11, CBLN1, CCAR2, CCDC22, CCDC82, CCT5, CDK13, CDX4, CFAP43, CHRNA4, CHRNB3, CMA1, COX6A2, CPLX2, CRACDL, CRKL, CRX, CRYBA1, CRYBA2, CRYBG2, CSN3,
CT62, CTAGE1, CTNNA3, DDI2, DDO, DDX19A, DELEC1, DHX34, DLGAP1, DMPK, DMWD, DOCK9, DPF2, DRD3, EFHC2, EFNA2, EIF2AK1, EIF3J, ELOA2, ENDOU, ERICH1, ETV2, EXOG, FAM135A, FAM193A,
FAM215A, FBXO46, FCN2, FGD1, FKBP4, FKRP, FOXC2, FOXL1, FRMD4B, GABRR1, GAGE1, GAST, GBX1, GCM2, GDNF, GH2, GIPR, GLRA1, GLRA3, GNAT1, GNRHR, GOLGA8G, GOSR2, GPR135, GPR173,
GPR25, GPR37L1, GPR4, GPR68, GRIN2D, GRIP1, GSC2, GUCY2D, GUCY2F, H2BC14, HCRT, HCRTR1, HNRNPA3P1, HOXB8, HOXD9, HTR7P1, IFNA1, IFNA5, IFNA6, IFNA8, IFNB1, IGH, IL10, IL12RB2, IL17A,
IL3, IL36A, IQCE, ISG20L2, ITGB1, ITSN2, JAK3, JPH2, KCNC4, KCNH6, KERA, KIAA0087, KIF25-AS1, KIR3DX1, KLF3, KNL1, LALBA, LBX1, LCMT2, LCOR, LFNG, LHX5, LIMK1, LOC100294145, LRAT,
LRFN3, LRIT1, MAGEC2, MAGIX, MAPK8IP1, MAST2, MBL1P, MC3R, MED25, MLL4, MLLT1, MLXIP, MMP27, MORC1, MOS, MTA2, MTNR1A, MTSS2, MUSK, MYEF2, MYH13, MYL11, MYL7, MYLK3, NAG18,
NDUFAF5, NECTIN1, NIN, NOCT, NPY2R, NR5A2, NRDE2, NRF1, NRG2, NRP2, NRXN1, OGFOD1, OLAH, ONECUT2, OPRM1, OR10H2, OR2H2, OR2J2, OR3A2, OR7E87P, PAK4, PAPOLB, PAPOLG, PAX3, PAX9,
PCDH11X, PCDHGA11, PCDHGB6, PDE6H, PDZD7, PIK3R4, PLEKHH3, PPP1R37, PPP1R3A, PPP2CB, PPY2P, PRICKLE3, PRKAG2, PRKCH, PRKN, PRX, PTH, PTTG2, PYY, RAB2A, RAB7A, RAB9BP1, RAG2, RARS2, RBM48,
RBMXL2, RBMY2FP, RERE, RORB, RPL3L, RRS1, RS1, SAA3P, SAGE1, SCRT1, SDC1, SIGLEC8, SLC10A3, SLC25A30, SLC4A10, SLC66A1, SMG1, SNAP25, SOX1, SOX14, SP2, SPATA6L, SPICE1, SRP72, ST8SIA2,
STRN4, SYCE1L, SYNPO2L, TAB1, TAOK2, TAPT1, TBC1D22B, TBL1Y, TBX10, TEF, TEX28, TEX41, TIAM1, TMC7, TMEM184B, TNNI3, TNNI3K, TNNT3, TP53AIP1, TRGV5, TRIM3, TRPC3, TRPC5, TRPM1, TSPAN2,
TSSK1B, TTI2, TUBGCP4, TULP1, UBQLN3, UCP3, USH2A, USP2, USP53, UTF1, VENTXP1, VHL, VIM, VPS33B, VPS50, XCR1, ZNF205-AS1, ZNF324B, ZNF355P, ZNF362, ZNF41, ZNF442, ZNF460, ZNF771, ZNF787

Down-regulated or lower (300):
CCDC93, TM9SF4, CST8, MVK, TAOK1, SLC30A4, DCLRE1A, KLHL28, CDKN2A-AS1, LOC100507424, HLCS, SHB, PIGV, NPFFR1, NUP188, SLC25A23, SNRNP35, RPN1, DLGAP4, KRT18, SSUH2, RFPL2, PREP, USP29, SLC6A5,
GFRA4, DAB1, C5AR2, VPS35L, RWDD2A, DNAH3, PTPRJ, C11ORF48, MAIP1, KRTAP5-8, NCLN, B3GNT4, CRYBA4, SRC, DBT, PRDX3, SP3P, PART1, KIR2DL1, SND1-IT1, MT4, TTLL5, NGLY1, RECQL4, GPATCH4,
ATP1B1, CDK5RAP1, REEP2, SLC39A9, ASPH, PEX19, SLC38A2, GABARAPL3, SIRT5, PHAF1, AAR2, VPS13D, PSG11, KRT33B, LGALS4, RPS3A, FAM182A, MAPK11, TEX13B, LYZL6, EPN1, NCAPH2, KIF13A, PHB2, SLC33A1,
TBC1D8B, SLC5A4, KCNK10, CHAT, ZKSCAN3, PTGER1, WDR55, JRK, MLH3, ARAP2, FNDC3A, PEX7, SARS1, SUPT20H, ATRX, RPL24, ARR3, NKX3-1, LILRA3, RUSC2, YPEL1, GLRX3, EXT1, SLC1A6, HR,
RPL35A, KLHL18, TCF7, ZC4H2, GPR45, PGRMC1, SYT12, NR5A1, NCR2, FAM182B, RBFA, COMT, NOL9, NFS1, RPL9, RBP3, UQCC1, MTOR, GJA8, ABCC6, KLK15, OR3A1, GON4L, TMEM212, NDUFA9,
MTRF1, DCLK2, ADAMTS13, MAT2A, EFNA4, PCIF1, GPR31, SQSTM1, KDM4C, DNAH2, LOC441601, DSN1, CCT8L2, LRTM1, ZNF197, MYBPC3, RNF185, ZHX3, CBFA2T2, PRDM11, SEMG1, HLA-DRB6, SMARCAL1, RPS27, PRR34,
TPT1, CEP162, AURKC, ACTR5, RPS14, HDAC3, INE1, SHTN1, LINC01711, SSB, DHX35, HOXA3, TPT1P8, BRD7P3, TLX1, ARFGEF2, PPP1R2, ALK, ZFP64, CCDC87, NADK, ITFG2, EXOC6B, WDFY3, FXYD7,
SLCO1A2, COQ7, PROZ, ASIC1, EFCAB6, PLCG1, PEX10, ACTR8, N4BP2L2-IT2, MTCL2, RRN3P1, GFER, AP5S1, ASIC4, SRPK1, KCNQ3, RPL5, DGCR11, GLUD2, NCOA6, GLRX, HDGF, TCF12, RPL27, WNT16,
TAAR5, HLA-DOA, MYO7A, ARHGEF17, CCHCR1, LIMD1, DCAF4, ABI2, AZGP1, CKAP2, SPHK2, LY6G6E, CIC, OSBPL10, WDR59, TBC1D22A, ZBTB40, SFI1, SIRPB1, IFNA21, TUB, MRPL13, ILF2, NEU2, MC5R,
KRT85, TMEM59L, SLC4A5, KCNC2, CACNA1I, CFAP70, OR1F1, CNTNAP3B, TTC12, SELL, RPS3, ZNF75D, FAM149B1, KIAA1654, ERGIC3, BRF1, SLC12A4, C22orf46P, DDX18, ZWINT, FLJ11710, MADD, TTC31, NPHP4, MTX2,
METTL5, TAPBPL, ZC2HC1C, B4GALT7, LILRB5, ZSCAN5A, DDX47, GUCA1B, RPS4X, CTNNBL1, IQCK, GOLT1B, BTG4, CDC45, MCM3AP, SPTBN5, EFCAB11, IRS4, NAA80, COQ3, ANKZF1, FBXO42, GPR137, CHRNA10, NOX5,
QTMAN, RALGAPB, NBR2, GDAP1L1, CACFD1, PACC1, FBXO21, ACADVL, TEP1, R3HDM1, MMP24, CEP250, FDPS, RPA4, PCNX2, TXNRD2, RTEL1, LENEP, MGAT4B, WRNIP1, PHF7, CDC25C, STMN1, ZCWPW1, VIPR2

Set: SLK knockdown 96h HCC515
